# ETC-206_SW48

Organism: Homo sapiens
Source: Harmonizome dataset Tahoe Therapeutics Tahoe 100M Perturbation Atlas
Set type: drug perturbation
Association: gene-drug perturbation associations by differential expression of gene following drug perturbation
Measurement: gene expression by RNA-seq

ETC-206 perturbation in SW48 cell line (Tahoe Therapeutics)

Increased expression (100):
HSP90AA1, ACTG1, HSP90AB1, RCOR1, HMGA2, HSPA8, SLC2A1, ITGA2, SYNE2, POTEF, RPL3, AHNAK, EEF2, LAMA4, LOC102724023, FAT1, FOS, ENO1, ITGB1, YWHAZ, PPP3CA, GPC5, CPOX, SGMS2, SEPTIN9,
NUP50, HOMER1, ZSWIM6, SRRM2, SNX9, GATAD2A, NPM1, EFNB2, RPS12, EZR, DSPP, PCBP2, FHL2, DNAJC5, MPRIP, CCSER1, APLP2, IGSF9B, AKAP13, SMAD3, JARID2, DOCK5, USP9X, MYH9, SORL1,
CLIP2, HIVEP2, EIF4B, ABR, EIF4G1, SH3RF2, EGFR, MACF1, HERC4, CMIP, RPL4, CLDND1, ITGA6, ZFP36L2, SET, DYNC1H1, CENPF, SLCO1B3-SLCO1B7, RASAL2, ZFP36L1, ARHGEF1, VCL, DUSP4, HNRNPR, TPM4,
ATP2B1, EGR1, RPS3, LAMB3, EIF4A1, EEF1A1, FHIT, DNAJA1, MYL6, MAN1A1, OSBPL10, HSPD1, MBOAT2, ENO2, ANXA2, ARHGAP42, CREB5, RAP1GAP2, FOSL1, FAM120A, LPP, SLC5A3, BCL9L, TIPARP, SPTAN1

Decreased expression (100):
CD55, HSPA5, CD36, GAPDH, SERPINB1, OXR1, TMSB10, IER3, PTMA, AREG, RPS24, TXNRD1, RPS6, TAF1D, PPP2R2A, RNF43, GOLGA4, LMO7, RUNX2, ERO1A, TOP1, GARS1, RPL35A, TNFRSF10B, TBL1XR1,
SERINC5, TPT1, COG5, PDE4B, USP3, PPP2R5E, ZMYM2, MARK3, RPL12, MAP4K5, S100A10, P4HA1, NF1, IARS1, PTBP2, ITPRID2, SLMAP, KDM3A, MGAT5, STRN3, PAN3, OSBPL3, ASNS, RBM25, RPL11,
NPEPPS, PALS2, MAP4, NEMF, RBM39, ATP11B, MAP3K2, RPL34, MTAP, RPS19, CMSS1, HNRNPH1, RPL8, CLTC, PUM2, SLC25A36, NEK7, RNF145, KDM6A, RPS6KA3, SBF2, RPL32, FNDC3B, G2E3, HDAC2,
KMT2C, OGA, NAMPT, RLF, RPS15, RICTOR, RPLP1, MARCHF6, SLC7A11, ARID4B, RALGPS2, RBPJ, NCOR1, MT2A, HSP90B1, WAC, FOXO1, ANAPC5, ZNF292, PIK3C2A, HILPDA, ARHGAP32, RPLP2, FERMT1, ANKRD28
